Differentially Expressed Proteins In HD Patient iPSC-derived Neurons Vs Healthy iPSC-derived Neurons PMID30768179
Homo sapiens, Enrichr library HDSigDB Human 2021

Study: PMID:30768179
Set type: gene signatures collected for Huntington's disease research
Resource: https://www.hdinhd.org/

Genes (287):
HK2, B3GALT6, SNAP25, AGT, TIMM50, MARCKSL1, SLC2A3, NNT, LUC7L2, SLC25A24, HNRNPA1L3, SYNRG, SNAP91, FAM169A, CD47, PGM2L1, SELENON, SLC12A9, AKAP12, FMNL2, CLCN7, FH, CXADR, NCAM1, PLCB3,
PBX1, TSPAN3, IGSF3, NFASC, ACSF2, SLC3A2, CYC1, PACS1, DCX, NDUFB4, FAH, CAT, PPFIA3, CKAP5, ITGB4, SLC35F6, CKM, NDUFV1, GNB1, MYOM2, CPT2, OLA1, PRPH, SOD2, PPP2R5D,
SV2A, ISYNA1, KLC2, EGFR, NDUFA13, ZC2HC1A, PPM1E, PRSS12, CTSA, GNG2, HNRNPA1L2, HNRNPA1, AMER2, PPA1, HSD17B10, EPB41L1, H1-0, ARIH2, MAPT, PLCB1, NCKAP1, LIMK1, ENO2, NECTIN1, G3BP2,
NGEF, SYP, NIPSNAP3B, TAB1, VTA1, ETFA, DAB2IP, HADHA, APOE, SYNJ2BP, DPYSL5, RPS12, ADD2, GNS, NECAP1, BASP1, EPHB2, EPDR1, STXBP1, DACH1, PSIP1, CYB5R1, ESYT1, SPNS1, L1CAM,
HIBCH, ANTXR1, DNASE2, ACAA1, ACAA2, NDUFA10, PLEC, SYT1, PTCD1, EIF3D, ATP5F1D, SUCLA2, MYH8, PRRT2, CTSD, HNRNPAB, CACNA2D2, ALDOC, WLS, MRPS5, SS18L1, ERO1A, NEO1, PGAP1, CPE,
ANK2, VAMP2, EPN1, TUBB4A, SLC2A14, MRPL19, PDHB, SERPINB6, PRSS3, PTBP2, SUMO2, NIPSNAP3A, MAN2B1, C2CD2L, SLC2A1, KIF5C, ATP1A3, ECHS1, SRCIN1, STRN4, DEK, LPAR1, SUCLG2, MRPL48, MYO5A,
LRPPRC, CORO1A, DYNC1LI1, RNF13, GLRX5, GSTO1, RAC3, ACAD9, CLN5, SQOR, SMS, SRSF4, TIMM44, PRSS2, CAMKV, GAP43, CPOX, BTBD17, ARSA, NLGN4Y, MCCC1, MRPL37, PRPSAP2, MTCL3, LAMB2,
PFN2, CRMP1, CAMK4, ATP1B1, MAN1B1, NCSTN, MTHFD2, MTPN, LTA4H, NEFM, DBN1, CYFIP2, KIF3A, SYN3, AMPH, PLD3, PGK1, CEP170, GPRIN1, PLBD2, NLGN4X, DECR1, MRPL11, PODXL2, LAMB1,
ADPGK, STX1B, PLA2G15, STX8, ARMCX3, CARHSP1, CCDC124, PLTP, SVIL, GNAQ, PHB2, GSK3A, GOLM2, RPL7, NOTCH1, PLXNA1, STAT1, ARSK, DLGAP4, ABI2, DARS2, PRR36, CASKIN1, KHDRBS1, AASS,
SLC25A12, RAB3A, ELAVL4, CLPX, H1-10, KIDINS220, ATP5PB, CBX1, MID1, GDI1, HSD17B11, DNAJC6, MAGT1, SF3A2, PRSS1, DIRAS1, ATP5PO, PPP3R1, NACAD, TSC22D2, DNAJC10, GLB1, GNAO1, MRPS18B, KIF3B,
GPM6B, MRPS11, CLASP2, HMGA1, GNA11, MRPL22, ZCCHC17, GLS, NPDC1, AP3B2, SRSF3, NEDD4L, SSBP1, NUCB1, LAP3, PRSS3P2, DHRS7B, GBE1, MAVS, NOVA2, HIBADH, SDC2, HADHB, LAMA1, ETFDH,
MRPS27, EPHX1, NADK2, IQSEC1, HPCAL1, COL26A1, SLC7A5, SERPINE2, MAP6, CYBRD1, SLC4A8, RPL27A
